# CPC014 A375 6H-bl-009-10.0

Organism: Homo sapiens
Source: Enrichr library LINCS L1000 Chem Pert
Set type: genes differentially expressed after treatment with a drug or compound
Resource: https://clue.io/

Up-regulated or higher (46):
- ADCY2 (adenylate cyclase 2)
- ANK2 (ankyrin 2)
- ANXA2P1 (annexin A2 pseudogene 1)
- ANXA2P2 (annexin A2 pseudogene 2)
- ARFGAP1 (ARF GTPase activating protein 1)
- ARHGAP33 (Rho GTPase activating protein 33)
- ARL6IP4 (ARF like GTPase 6 interacting protein 4)
- BBS7 (Bardet-Biedl syndrome 7)
- C11orf71 (chromosome 11 open reading frame 71)
- CCDC59 (coiled-coil domain containing 59)
- CCL25 (C-C motif chemokine ligand 25)
- CCNF (cyclin F)
- CCNH (cyclin H)
- CD33 (CD33 molecule)
- CD3E (CD3 epsilon subunit of T-cell receptor complex)
- CGA (glycoprotein hormones, alpha polypeptide)
- CLEC4A (C-type lectin domain family 4 member A)
- DTNA (dystrobrevin alpha)
- DUSP3 (dual specificity phosphatase 3)
- EI24 (EI24 autophagy associated transmembrane protein)
- ELAC2 (elaC ribonuclease Z 2)
- FBXO9 (F-box protein 9)
- FGA (fibrinogen alpha chain)
- GGCX (gamma-glutamyl carboxylase)
- GGT1 (gamma-glutamyltransferase 1)
- GREM2 (gremlin 2, DAN family BMP antagonist)
- HAVCR1 (hepatitis A virus cellular receptor 1)
- HBB (hemoglobin subunit beta)
- KLHDC8A (kelch domain containing 8A)
- KRT84 (keratin 84)
- LSM14A (LSM14A mRNA processing body assembly factor)
- MARS1 (methionyl-tRNA synthetase 1)
- MPC2 (mitochondrial pyruvate carrier 2)
- PAIP1 (poly(A) binding protein interacting protein 1)
- PGM5 (phosphoglucomutase 5)
- POU5F1P4 (POU class 5 homeobox 1 pseudogene 4)
- PRCP (prolylcarboxypeptidase)
- PSMA7 (proteasome 20S subunit alpha 7)
- PTK2B (protein tyrosine kinase 2 beta)
- ST6GAL1 (ST6 beta-galactoside alpha-2,6-sialyltransferase 1)
- STX1A (syntaxin 1A)
- TFDP1 (transcription factor Dp-1)
- TM4SF1 (transmembrane 4 L six family member 1)
- TMCO1 (transmembrane and coiled-coil domains 1)
- ZNF839 (zinc finger protein 839)
- ZNRF4 (zinc and ring finger 4)

Down-regulated or lower (57):
NOP14-AS1, MELK, RRN3, PLSCR1, HOXB8, HLF, ABCA5, HSPH1, GJB5, DAG1, BBLN, ALOX5AP, CILP, IQSEC3, DDX31, CDC40, B3GALT1, CASQ2, ATG9A, GTF3C2, FBP2, ARL1, AP1M2, PUF60, BHLHE40,
EED, HLA-DMA, SCP2, KLHL22, ASS1, HFE, AQP1, ZXDB, ABCA6, PHGDH, COX7C, CCNF, ATP5F1D, CPOX, GAPDH, ABHD6, DNPH1, BTD, CPA2, GYS1, CPA1, TP53BP2, DPY19L2P2, GHRHR, NRF1,
KNOP1, APOE, HNRNPH2, LINC01565, COL18A1, CAD, FMO2
